Perturbed factor: Dnmt3l (DataSet_11_231)
Organism: Mus musculus
Source: KnockTF
Method: differential expression after knockdown or knockout of a transcription factor or cofactor; direction is not given

Most changed genes, in the source's order (500):
Rhox5, Rhox9, Dnmt3l, Cox6b2, Mmp2, Gpx1, Rnf130, Serpinh1, Zscan4c, Rhox6, Hspb8, Camk2b, Adss1, Lck, Psmb10, Gldc, Ephx1, Gm2a, Klhl26, Gbx2, Msc, Igf2, Clcnkb, Add3, Capn5,
Cldn4, Txnip, Acot1, Ckmt1, Pdzk1, Wwc2, Kdelr3, AF067061, Arl8a, Epdr1, Imp4, Sct, Csnk1e, Lemd2, Macrod1, Nucleolin, Zcwpw1, Pdlim4, Dhrs7, Ly6a, Slc1a3, Slc25a36, Rhob, Bag3, Zfhx3,
Rab15, Acss1, Galnt2, Ttc7b, Nuak2, Lefty2, Nfatc4, Vezf1, Ddit4l, Hgsnat, Smc1b, Map1lc3b, Cyba, Ptp4a3, Gabrg3, Sfrp1, Serpine2, Efs, Notch3, Grina, Col4a1, Nudt2, Coq2, Igfbp2, Prkcd,
Enox1, Arrdc4, Garnl3, Slc35b1, Ddost, Rasl11b, Lefty1, Fbln1, Slc6a6, Hspg2, Rps6ka1, Ppard, Ptprv, Mtmr12, Gkap1, Inppl1, Atp1b1, Bmf, Furin, Tmc7, Gadd45g, Mt2, Spon2, Dcxr, Wsb2,
Serpinb6c, Lamp1, Arln, Arhgef18, Usp3, Cds1, Cldn6, Stxbp2, Pard6g, Rhbdf1, Slc12a8, Tcstv1a, Got1l1, Pacs2, Mapkapk3, Rpl22, Acvr2b, Gpc1, Gpx3, S100a1, Gsta3, Rec8, Bahcc1, Usp28, Pigh,
Myl4, Dtx1, Rnpepl1, Ca13, Whrn, Dynlt3, Abhd14b, Tcstv3, Trim26, Rab11fip5, Anxa6, Hdac5, Defb42, Eeig1, Dmrtc2, Mpnd, Snx10, Camk2n1, Dtx3l, 1500009L16Rik, Podxl, Polk, Klf7, Ripk4, Polr1g,
Pgc, Btg1, Pcbp4, Plac8, Frs3, H6pd, Flot2, Oat, Gnai2, Msantd5f1, Txndc5, Tsen15, Csnk1g3, Mbnl2, Zc3h6, Cplx1, Zfp459, Lima1, Dlg3, Slc4a7, Rxra, Guca1a, Cstb, Prrc1, Mmp17,
Smpdl3b, Birc7, Gnaz, Zer1, Uap1l1, Thy1, Gas6, Tmem63b, Tead2, Cenpp, Sort1, Tspan17, Tgm2, Trio, Gdf15, Nudt18, Sorl1, Mlycd, Kctd2, Jakmip1, Pkd2, Nme4, Pde1b, Ephx2, Gli2,
Rhou, Twsg1, S100a6, Rbp1, Copz2, Palld, Ccng1, Col4a2, Prss35, Atxn10, Sirpa, Ell3, Lrrc41, Ypel3, Hyal2, Snora69, Dtymk, Ddah2, Svop, Fbxl20, Akt3, Eef2, Slc46a3, Wdr6, Atp10d,
Apaf1, Unc13b, Hdac6, Bud31, Dennd5a, Ephb4, Rps27a, Cdk8, Col5a1, Nenf, Arhgef4, Znhit3, Ppp2r5c, Phlda2, Cish, Tuba3a, Dhx35, Zmat3, Timm8a1, Pdlim3, Bzw1, Scamp1, Polr2d, Dctn2, Cyp4f13,
Amotl1, Prkra, Tpm4, Rnf103, Rims3, Igsf21, Rev1, Igfals, Spint1, E2f1, Tmem106c, Map4k4, Vwf, Nanos3, Lrrc34, Mapk13, Ggnbp1, Msi2, Slco4a1, Ly6g6e, Commd3, Uck2, Prps2, Ankrd10, Prph,
Lgals1, Cdkn1a, Camta2, Ppp1r3c, Cycs, Gsto1, Tmem184b, Tanc1, Plch2, Satb1, Ctnnal1, Qprt, Gtf2i, Pak4, Utp14a, Retsat, Cyb561, Snora65, Nek3, Zdhhc21, Etfa, Wbp2, Sipa1l2, Stt3b, Abtb3,
Gdf1, Hexb, Capsl, Ptcd3, Fcho1, B2m, Myo1e, Bcl7a, Zfyve26, Agpat4, Glrx, C2, Cc2d1a, Lrrc28, Myh10, Errfi1, Dkk3, Chkb, Spats1, Susd4, Abhd11, Exoc4, Plxdc1, Egr1, Triobp,
Arhgap22, Itgb5, Lama1, Rap2a, Gja1, Zcchc14, Anxa5, Tsc22d1, Cdc42bpb, Stx3, Sox12, Rbm43, Spred1, Idh2, Dctn4, Ca12, Thoc1, Stac2, Lage3, Polr2l, Cdk5rap3, Palm, Snai3, Klf6, Spry4,
Lamb3, Hk1, Hook2, Agap1, Psma5, Ctnnbip1, Socs2, Notch1, Clic1, Lsm1, Ctsb, Pdss1, Mrpl40, Hnf4a, Ppih, Ift81, Olfm1, Des, Asah1, Ogfrl1, Snhg11, Tob1, Plekhg3, Tuft1, Mylpf,
Alpk3, Mical3, Sertad2, Nme1, Manba, Mfge8, Zfand3, Ndel1, Hyi, Gnb1, Fam13c, Krt7, R3hdm2, Col18a1, Atox1, Arhgef19, Erh, Slc4a3, Eno2, Hormad2, Pdxp, Mgmt, 2310022B05Rik, Pcsk6, Acta2,
Zfp428, Polr1e, Vars2, Polr2e, Pygl, Sulf2, Uhrf2, Rnpep, Krtcap3, Igf2bp2, Apex1, Tmem9, Tmem92, Slc7a7, Nudt11, Ahdc1, Mospd1, Phlda3, Acsl1, Gdi1, Chordc1, Ppic, Mrps18c, Dclk2, Cbln1,
Iars2, Mrpl18, Tom1, Mcts1, Spg7, Emp3, Plcg2, Cotl1, Cercam, Pef1, Slc45a4, Fbxo21, Pom121, Vps37d, Slc44a2, Ndrg2, Eif6, Pepf, Ddit4, Sall1, Ap1m2, Pold2, Polr2j, Rbck1, Cebpb,
Chd7, Myo9b, Polr2h, Mmd, Lbh, Gfpt2, Fah, Cd81, Phgdh, Rap1b, Pdha1, Mrpl49, Armcx2, Jak1, Psd2, Dgkd, Tnip1, Timm10, Bola2, Gtf2h1, Akap8l, Exosc1, Bri3, Wdr55, Vps53,
Ampd3, Hax1, Eps8l2, Matn1, Dusp6, Mlxipl, Eng, Zfp90, Exosc5, Agtrap, Unc119b, Mrpl33, Spc24, Lrp10, Mast3, Nmt1, Tspan3, Rab3il1, Mrpl55, Plcd3, Fblim1, Serping1, Calb2, Slc66a3, Aasdh
